Esmolol (hydrochloride)_HT-29
Homo sapiens, Harmonizome dataset Tahoe Therapeutics Tahoe 100M Perturbation Atlas

Esmolol (hydrochloride) perturbation in HT-29 cell line (Tahoe Therapeutics)

Set type: drug perturbation
Association: gene-drug perturbation associations by differential expression of gene following drug perturbation
Measurement: gene expression by RNA-seq

Increased expression (100):
- HSP90B1 (heat shock protein 90 beta family member 1)
- SMAD3 (SMAD family member 3)
- EXT1 (exostosin glycosyltransferase 1)
- LMO7 (LIM domain 7)
- TNFRSF21 (TNF receptor superfamily member 21)
- SLC2A1 (solute carrier family 2 member 1)
- ST3GAL1 (ST3 beta-galactoside alpha-2,3-sialyltransferase 1)
- VCL (vinculin)
- FTH1 (ferritin heavy chain 1)
- ABTB2 (ankyrin repeat and BTB domain containing 2)
- ZSWIM6 (zinc finger SWIM-type containing 6)
- FOSB (FosB proto-oncogene, AP-1 transcription factor subunit)
- GPRC5A (G protein-coupled receptor class C group 5 member A)
- ADARB1 (adenosine deaminase RNA specific B1)
- ERRFI1 (ERBB receptor feedback inhibitor 1)
- PABPC1 (poly(A) binding protein cytoplasmic 1)
- TJP1 (tight junction protein 1)
- CYP3A5 (cytochrome P450 family 3 subfamily A member 5)
- BCL2L1 (BCL2 like 1)
- NFAT5 (nuclear factor of activated T cells 5)
- FOXO1 (forkhead box O1)
- POTEF (POTE ankyrin domain family member F)
- SRRM2 (serine/arginine repetitive matrix 2)
- RPL21 (ribosomal protein L21)
- PDLIM5 (PDZ and LIM domain 5)
- NTN4 (netrin 4)
- MYO1E (myosin IE)
- APLP2 (amyloid beta precursor like protein 2)
- PDIA3 (protein disulfide isomerase family A member 3)
- DNAJC3 (DnaJ heat shock protein family (Hsp40) member C3)
- HIVEP2 (HIVEP zinc finger 2)
- P4HB (prolyl 4-hydroxylase subunit beta)
- SLC7A11 (solute carrier family 7 member 11)
- NCEH1 (neutral cholesterol ester hydrolase 1)
- GAPDH (glyceraldehyde-3-phosphate dehydrogenase)
- VMP1 (vacuole membrane protein 1)
- HYOU1 (hypoxia up-regulated 1)
- RPL23 (ribosomal protein L23)
- SEPTIN9 (septin 9)
- SGMS2 (sphingomyelin synthase 2)
- MCL1 (MCL1 apoptosis regulator, BCL2 family member)
- SPRED2 (sprouty related EVH1 domain containing 2)
- EGR1 (early growth response 1)
- AGRN (agrin)
- CCNYL1 (cyclin Y like 1)
- PPL (periplakin)
- INTS6 (integrator complex subunit 6)
- FLNB (filamin B)
- ATXN1 (ataxin 1)
- RPS6 (ribosomal protein S6)
- MYH9 (myosin heavy chain 9)
- ACTG1 (actin gamma 1)
- ARHGAP29 (Rho GTPase activating protein 29)
- IGF2BP2 (insulin like growth factor 2 mRNA binding protein 2)
- ARHGAP42 (Rho GTPase activating protein 42)
- MSN (moesin)
- AKAP13 (A-kinase anchoring protein 13)
- HKDC1 (hexokinase domain containing 1)
- WWC1 (WW and C2 domain containing 1)
- AREG (amphiregulin)
- PDZD8 (PDZ domain containing 8)
- TNS4 (tensin 4)
- SUCO (SUN domain containing ossification factor)
- ARHGAP23 (Rho GTPase activating protein 23)
- HSPA8 (heat shock protein family A (Hsp70) member 8)
- SHB (SH2 domain containing adaptor protein B)
- PPP1R15A (protein phosphatase 1 regulatory subunit 15A)
- EEPD1 (endonuclease/exonuclease/phosphatase family domain containing 1)
- MYOF (myoferlin)
- EEF2 (eukaryotic translation elongation factor 2)
- FNDC3B (fibronectin type III domain containing 3B)
- SETX (senataxin)
- PITPNC1 (phosphatidylinositol transfer protein cytoplasmic 1)
- CEMIP2 (cell migration inducing hyaluronidase 2)
- SAMD4A (sterile alpha motif domain containing 4A)
- SEL1L (SEL1L adaptor subunit of SYVN1 ubiquitin ligase)
- PRKN (parkin RBR E3 ubiquitin protein ligase)
- ITPRID2 (ITPR interacting domain containing 2)
- HSD17B2 (hydroxysteroid 17-beta dehydrogenase 2)
- FLNA (filamin A)
- SLC20A2 (solute carrier family 20 member 2)
- CTBP2 (C-terminal binding protein 2)
- ABHD2 (abhydrolase domain containing 2, acylglycerol lipase)
- RBMS2 (RNA binding motif single stranded interacting protein 2)
- AKAP9 (A-kinase anchoring protein 9)
- CYSTM1 (cysteine rich transmembrane module containing 1)
- SIK3 (SIK family kinase 3)
- PDIA4 (protein disulfide isomerase family A member 4)
- PLK2 (polo like kinase 2)
- LENG8 (leukocyte receptor cluster member 8)
- ERN1 (endoplasmic reticulum to nucleus signaling 1)
- TGFA (transforming growth factor alpha)
- ITPR3 (inositol 1,4,5-trisphosphate receptor type 3)
- FHL2 (four and a half LIM domains 2)
- DST (dystonin)
- FAT1 (FAT atypical cadherin 1)
- ATP2A2 (ATPase sarcoplasmic/endoplasmic reticulum Ca2+ transporting 2)
- LATS2 (large tumor suppressor kinase 2)
- EGFR (epidermal growth factor receptor)
- SPTAN1 (spectrin alpha, non-erythrocytic 1)

Decreased expression (100):
PTMA, AHNAK, SLC12A2, TPT1, SCD, ITPKC, TMSB10, LYZ, GMDS, NDRG1, ATP1B1, ZMYND8, SLC45A4, PTK2, RAD21, ACACA, JUN, DIAPH2, PGK1, SAMD12, RRBP1, B4GALT5, NECTIN2, MMP7, CD2AP,
ST14, S100A6, GARS1, NF1, HNRNPU, DGKH, ITGA1, TBL1XR1, RPS24, TMEM123, PAN3, KRT8, PARP4, MYH14, RPLP1, PRELID2, MECOM, GFPT1, NSMCE2, TAF15, ZBTB20, ID1, RPS21, MKI67, LOC102724023,
KDM3A, EPCAM, LMNA, PATJ, USP3, YWHAZ, CAMK2D, SNTB1, GCC2, EIF4G3, TNFRSF10B, NPEPPS, ACSL3, NAMPT, UBE2K, NFIA, KPNB1, TFRC, YWHAB, NPC1, PLAUR, NIPBL, ZMYM2, PCED1B, ELF3,
MARCHF6, TCF12, ARL6IP1, FRY, TRPS1, MAP3K8, HMGB1, P4HA2, P4HA1, CBL, AGAP1, ABHD12, ANXA2, DLG1, TAS2R14, SOX4, HNRNPD, TM9SF3, STAU1, ANXA4, BIRC6, DDX5, MAML3, TRIM56, KRT18
